# NSMF

Organism: Homo sapiens
Source: CM4AI KOLF21J CRISPRi Gene Perturbation Atlas, Harmonizome

Up-regulated genes (228):
DCXR, NR2F1, DCT, NT5C1B, FIGLA, TMPRSS12, NFKBIB, SRARP, RPL27A, TEX46, IL10RA, CARD9, LRRN4CL, ARHGEF16, LOC124906892, FBXL8, KCNE4, TAS1R2, PKD2L1, TAS2R9, SAMD15, LOC124900192, HUS1B, ZBTB34, POLR2M,
CCDC136, TRPA1, C11orf97, SERPINC1, NCF2, LIN28A, KCNA5, OXGR1, TBX21, P2RY6, BEST3, KCNN4, PDF, GATA1, SPACA5, SHISA8, CYP2A13, NUTM2D, ALAS2, SLC6A4, ASB4, MGAM2, DDX53, RNF112, ABCA10,
VPS26B, RAB11FIP3, PCSK7, KRT20, IL32, MRPL46, FRS3, ZRANB1, NOB1, KIAA1755, GYS2, VTCN1, GJB1, PTGFR, HEG1, SMIM32, EXOC3L1, IL1RN, WDCP, IGDCC4, ANKRD39, CD8B, RPL23A, TGM7, TICAM1,
GDF7, PTGER2, PARP3, WDR48, LRTM3, ABCA9, ZNF99, ZAR1, MUC22, HHIPL1, SKOR2, OR56B1, LOC122319696, BTLA, LRIF1, SDR16C5, GJB3, MTMR3, IL9R, B3GAT1, MS4A4A, RGSL1, SULT1A4, SLAMF8, C6orf47,
CARD19, PAICS, OR2L2, IFNK, LITAFD, SPINT4, OR51A4, FOXG1, CLEC6A, SMIM39, GPR37L1, RTP4, GSC, TSPAN8, RASSF10, PCDHGA7, ANGPTL8, SPA17, CYP4B1, ADRA2B, HNF4A, TAF1A, TLR8, TBPL2, CER1,
SLCO2B1, MS4A15, NXF3, PRND, HRG, CHRNA6, RBPMS2, MS4A12, HSD17B13, SLC22A11, ZDHHC21, CWC25, TSPO2, UCP1, SLC12A3, SMIM31, ZC3H11B, SYCP2, CARNMT1, PRDM16, GALT, RNF17, SOCS6, TNR, PEAK3,
FAM90A12, AWAT1, FAM107A, CCL27, SPDYE11, SLC38A11, SCT, OSBPL10, TAF7L, TOP1, VTI1B, ZNF3, NR5A1, VXN, MANSC4, SLC10A7, TAGLN, CXCR6, STRC, CFAP299, COL27A1, SLC36A3, SOWAHA, ABI3, DNAH12,
RGS9BP, B3GNT3, TSPAN32, EEA1, CPB2, RSPRY1, C4A, SERPINB7, LIPK, GLYAT, P2RY2, TBC1D8B, MIP, KCNA6, TAF9B, DDX56, GDA, ST6GALNAC1, GRAP, CYP4A22, TCP11, ZC3H12D, CFAP206, NLRP4, ICAM2,
CD226, PIK3CB, GNAT3, MAD1L1, F2RL3, TESC, CLCA1, SOWAHB, OR5V1, RBM19, ASPH, KIF22, GTF2E2, NUP210L, HECTD3, VIT, SLC45A3, CFAP107, NPIPB8, PPP4R2, DLL4, ARIH2, DHH, MRC1, BTNL2,
OR13A1, INTS11, ITIH2
